CPD001 MCF7 24H-methiothepin maleate-10.0
Homo sapiens, Enrichr library LINCS L1000 Chem Pert

Set type: genes differentially expressed after treatment with a drug or compound
Resource: https://clue.io/

Up-regulated or higher (65):
ALDH1A3 ATRAID ABCA5 HTR3A ADAMTS8 PRY BNIP3 EPB41L1 CCR1 DYRK1B IGF2R IGKC TAPBPL DIPK2B CEP85 INHBE ASPN KAT7 NR0B1 ARHGEF10 IL16 SEC22A PPP2R5B VIPAS39 EHBP1
NCK2 IL21R ESR1 HSP90B1 COL10A1 NOP14-AS1 NPHP4 ETHE1 FAM224A NPR2 KNL1 TDRD3 CLN8 NOL7 KDR CROCCP3 LSM14A GAS2 ABCA6 EIF4E ATXN2L CEP104 MIA2 GUF1 ADRA1A
ADCK2 FZD1 ABHD2 IL13RA1 MARS1 CRHR2 LIG3 NR0B2 DNAI2 NEMP1 IFNA2 CA14 ARF6 OGT ZKSCAN5

Down-regulated or lower (149):
- ZNF586 (zinc finger protein 586)
- CASP3 (caspase 3)
- BSPRY (B-box and SPRY domain containing)
- EFNA5 (ephrin A5)
- LAMA3 (laminin subunit alpha 3)
- FASTKD2 (FASTK mitochondrial RNA regulator 2)
- GALNT1 (polypeptide N-acetylgalactosaminyltransferase 1)
- EBF2 (EBF transcription factor 2)
- EBP (EBP cholestenol delta-isomerase)
- DMP1 (dentin matrix acidic phosphoprotein 1)
- ATP6V1C1 (ATPase H+ transporting V1 subunit C1)
- FUBP1 (far upstream element binding protein 1)
- CAMK2B (calcium/calmodulin dependent protein kinase II beta)
- PRB1 (proline rich protein BstNI subfamily 1)
- GATA3 (GATA binding protein 3)
- CACNB1 (calcium voltage-gated channel auxiliary subunit beta 1)
- GFI1B (growth factor independent 1B transcriptional repressor)
- GNAS (GNAS complex locus)
- ERAP1 (endoplasmic reticulum aminopeptidase 1)
- DDX27 (DEAD-box helicase 27)
- PAK6 (p21 (RAC1) activated kinase 6)
- CEP131 (centrosomal protein 131)
- BMAL1 (basic helix-loop-helix ARNT like 1)
- PIN1 (peptidylprolyl cis/trans isomerase, NIMA-interacting 1)
- SATB1 (SATB homeobox 1)
- AP1S2 (adaptor related protein complex 1 subunit sigma 2)
- ERLIN1 (ER lipid raft associated 1)
- ADM (adrenomedullin)
- DNAJC2 (DnaJ heat shock protein family (Hsp40) member C2)
- CROCC (ciliary rootlet coiled-coil, rootletin)
- EIF3B (eukaryotic translation initiation factor 3 subunit B)
- AHCYL2 (adenosylhomocysteinase like 2)
- DDX19A (DEAD-box helicase 19A)
- CDHR1 (cadherin related family member 1)
- WDR83OS (WD repeat domain 83 opposite strand)
- WIPF2 (WAS/WASL interacting protein family member 2)
- ADSL (adenylosuccinate lyase)
- HADHA (hydroxyacyl-CoA dehydrogenase trifunctional multienzyme complex subunit alpha)
- CYP2A6 (cytochrome P450 family 2 subfamily A member 6)
- CYP39A1 (cytochrome P450 family 39 subfamily A member 1)
- DUS2 (dihydrouridine synthase 2)
- CEACAM1 (CEA cell adhesion molecule 1)
- EPOR (erythropoietin receptor)
- CEP112 (centrosomal protein 112)
- CXCR3 (C-X-C motif chemokine receptor 3)
- ADAM5 (ADAM metallopeptidase domain 5 (pseudogene))
- RXYLT1 (ribitol xylosyltransferase 1)
- H2BC8 (H2B clustered histone 8)
- RETREG2 (reticulophagy regulator family member 2)
- WASHC4 (WASH complex subunit 4)
- CDC27 (cell division cycle 27)
- RSRP1 (arginine and serine rich protein 1)
- ARHGAP35 (Rho GTPase activating protein 35)
- FAM163A (family with sequence similarity 163 member A)
- DNAJC12 (DnaJ heat shock protein family (Hsp40) member C12)
- PRKACA (protein kinase cAMP-activated catalytic subunit alpha)
- CAMK2A (calcium/calmodulin dependent protein kinase II alpha)
- C2CD5 (C2 calcium dependent domain containing 5)
- ITCH (itchy E3 ubiquitin protein ligase)
- ZSCAN2 (zinc finger and SCAN domain containing 2)
- BEND5 (BEN domain containing 5)
- CLUL1 (clusterin like 1)
- NALF2 (NALCN channel auxiliary factor 2)
- BTK (Bruton tyrosine kinase)
- GAL3ST1 (galactose-3-O-sulfotransferase 1)
- AKT2 (AKT serine/threonine kinase 2)
- CAV1 (caveolin 1)
- KHDC4 (KH domain containing 4, pre-mRNA splicing factor)
- C6orf62 (chromosome 6 open reading frame 62)
- WIPI1 (WD repeat domain, phosphoinositide interacting 1)
- PGRMC1 (progesterone receptor membrane component 1)
- APEX1 (apurinic/apyrimidinic endodeoxyribonuclease 1)
- DUSP4 (dual specificity phosphatase 4)
- RBM15B (RNA binding motif protein 15B)
- HSPA1A (heat shock protein family A (Hsp70) member 1A)
- DPYD (dihydropyrimidine dehydrogenase)
- DSCR4 (Down syndrome critical region 4)
- HIVEP2 (HIVEP zinc finger 2)
- CXCR1 (C-X-C motif chemokine receptor 1)
- HIKESHI (heat shock protein nuclear import factor hikeshi)
- ELAVL1 (ELAV like RNA binding protein 1)
- ACAT2 (acetyl-CoA acetyltransferase 2)
- FLT1 (fms related receptor tyrosine kinase 1)
- TIMM17B (translocase of inner mitochondrial membrane 17B)
- CTNNA1 (catenin alpha 1)
- ABR (ABR activator of RhoGEF and GTPase)
- CCDC25 (coiled-coil domain containing 25)
- GJB3 (gap junction protein beta 3)
- CYREN (cell cycle regulator of NHEJ)
- CHRNG (cholinergic receptor nicotinic gamma subunit)
- DNAJC4 (DnaJ heat shock protein family (Hsp40) member C4)
- ELK4 (ETS transcription factor ELK4)
- C2 (complement C2)
- AGO2 (argonaute RISC catalytic component 2)
- ANKRD40 (ankyrin repeat domain 40)
- CPNE3 (copine 3)
- DCAKD (dephospho-CoA kinase domain containing)
- CASP5 (caspase 5)
- CASP10 (caspase 10)
- PLA2G4A (phospholipase A2 group IVA)
- NUP93 (nucleoporin 93)
- SUGCT (succinyl-CoA:glutarate-CoA transferase)
- ADSS2 (adenylosuccinate synthase 2)
- IPO13 (importin 13)
- RALA (RAS like proto-oncogene A)
- LINC00588 (long independently transcribed non-coding RNA 588)
- DRD1 (dopamine receptor D1)
- RAB3GAP1 (RAB3 GTPase activating protein catalytic subunit 1)
- EN1 (engrailed homeobox 1)
- ADAMTS9 (ADAM metallopeptidase with thrombospondin type 1 motif 9)
- ARFGEF1 (ARF guanine nucleotide exchange factor 1)
- LSR (lipolysis stimulated lipoprotein receptor)
- GTF3C2 (general transcription factor IIIC subunit 2)
- GYPB (glycophorin B (MNS blood group))
- TEAD3 (TEA domain transcription factor 3)
- CMPK1 (cytidine/uridine monophosphate kinase 1)
- EMC9 (ER membrane protein complex subunit 9)
- DDT (D-dopachrome tautomerase)
- GAR1 (GAR1 ribonucleoprotein)
- ATP2A3 (ATPase sarcoplasmic/endoplasmic reticulum Ca2+ transporting 3)
- PGAP4 (post-GPI attachment to proteins GalNAc transferase 4)
- ATP2C1 (ATPase secretory pathway Ca2+ transporting 1)
- FTSJ1 (FtsJ RNA 2'-O-methyltransferase 1)
- GLUD1 (glutamate dehydrogenase 1)
- INPP1 (inositol polyphosphate-1-phosphatase)
- CRLF3 (cytokine receptor like factor 3)
- EPB41L3 (erythrocyte membrane protein band 4.1 like 3)
- CCNL1 (cyclin L1)
- MICALL1 (MICAL like 1)
- FUS (FUS DNA/RNA binding protein)
- B4GALT4 (beta-1,4-galactosyltransferase 4)
- ZNF274 (zinc finger protein 274)
- LIN7A (lin-7 cell polarity scaffold A)
- ZNF451 (zinc finger protein 451)
- PSME2 (proteasome activator subunit 2)
- TXNL4B (thioredoxin like 4B)
- ALOXE3 (arachidonate epidermal lipoxygenase 3)
- CHD3 (chromodomain helicase DNA binding protein 3)
- CADM4 (cell adhesion molecule 4)
- CYB561 (cytochrome b561)
- ELK1 (ETS transcription factor ELK1)
- HNRNPH2 (heterogeneous nuclear ribonucleoprotein H2)
- GABRE (gamma-aminobutyric acid type A receptor subunit epsilon)
- ARHGAP33 (Rho GTPase activating protein 33)
- ACTG1 (actin gamma 1)
- GP2 (glycoprotein 2)
- DOCK6 (dedicator of cytokinesis 6)
- BMS1 (BMS1 ribosome biogenesis factor)
- CBX6 (chromobox 6)
